# Rectal Men Anal Intercourse GSE83245 1

Organism: Homo sapiens
Source: Enrichr library RNAseq Automatic GEO Signatures Human
Set type: genes differentially expressed between conditions of a GEO RNA-seq study

Up-regulated or higher (250):
DNA2 SELENOI NSDHL SQLE ACTN4 ACTR2 EOGT SHISAL1 CGREF1 YARS1 OSBPL6 CORO2A PKMYT1 CKAP4 S100A16 ACOT9 NRG1 SSR1 ADAM15 ACOT7 AP3B1 PDSS1 ASF1B LEO1 HNRNPF
TEDC2 CNOT11 SDR16C5 GPT2 KPNA2 CENPW RPN1 RAB6A AAGAB GNA14 PLA2G2A TXNDC17 SPINK4 GARS1 PRKAR2B GMDS GALE DYNC2I2 TMEM165 EDNRA TUBG1 HYOU1 PMM2 MAPRE1 TMEM97
YWHAE TAGLN2 AUNIP SLC16A14 CDC6 UGGT1 PPP2CA CALU GDI2 ANXA2 TFPI2 AGR2 GNPNAT1 NF2 RHOA CDC45 TIMM17A SPINK5 CDK2AP1 SLC35B1 JPT1 ARF4 CAPZA1 RDH11 PSMB2
XRCC5 PDIA3 IL1RN KPNB1 PYCR1 NCBP1 ACAT2 KCTD14 ERI1 CAND1 STS AP2B1 YWHAZ TPM4 MORF4L2 FAM111B PSMC4 UBE2N POLD3 UHRF1 DHCR24 MFSD2A RRM2 PSMD1 RPN2
STARD4 CAPN8 PSMD14 DNAJC10 MSMO1 XPNPEP1 USP5 TARS1 TAF13 E2F2 CYB5B ACTR3 TKT LRRC59 TG PLEK2 USP14 EIF4G1 SERPINE2 MGST1 MYEOV FASN OASL SPOCD1 RAB14
WDR76 CCT8 TRA2B SEC16A SRPX2 ACLY DNAJC3 CAP1 GSKIP SURF4 KRT8 KDELR3 AMMECR1 PDIA6 VCP ACY3 HSP90B1 THY1 MTHFD2 DPP9 SMIM12 HPRT1 HSD11B1 EIPR1 LAD1
CDCA8 FEN1 PPIL1 MCM10 ELOVL6 KRT19 WDR4 P4HB COL6A3 TUBA1B RAD54L LRRFIP1 TFG PXDN MTRF1L SEC23B HMGCS1 LRP8 DHCR7 COQ2 BZW1 TUBA1C EIF2S1 DSCC1 MANF
PLOD1 GNAI3 TFF1 DNAJB11 GPAT3 HAT1 TPM3 ENO1 FGFBP1 PGAM1 AC138517.6 TXNDC9 COL4A1 SFRP1 EIF4E OSTC PTGFRN HNRNPH2 HSD17B7 BACE2 GPR180 ASRGL1 CTPS1 SMAP1 PLIN3
HK1 WDR1 HSPA5 ME1 ASL ZMPSTE24 SSR3 CCT5 GALNT10 CRELD2 LCN6 REG4 ANXA5 GINS3 TGFBI UBA1 AGPS ANXA4 MLH1 DDIAS HPSE MAGOHB UBE2L3 GINS4 MUC2
RAB11A YWHAQ FGF7 IDI1 IDE CALR VBP1 CKMT1B PCSK9 CTTN VRK1 CTNNA1 SEC13 CYP51A1 SEC61A1 PPA1 RALA PDIA4 CDC7 TUBB DPP3 GMPPB PKM ANXA3 FUT3

Down-regulated or lower (250):
RBFOX1, KLHDC2, ABCA1, NOP53, MAP1LC3A, YPEL3, DET1, DHPS, D2HGDH, COL9A2, MEGF6, RRN3P2, AUH, ABTB1, SLC19A3, TRAPPC6A, TLR5, ST6GAL1, NSUN5P1, VMA22, ZMYM3, ZNF385C, ULK1, ING5, MRNIP,
BTBD2, SGSM1, L3MBTL1, FAM231D, SNHG32, KIZ, RNF207, ADGRB1, AMY2B, AGBL5, WDR6, ABCA10, ENPP5, CCDC28A, AJM1, PIK3IP1, ANKRD24, RHBDL1, PIWIL2, CIZ1, TMEM91, ATP12A, GSTM5, SGSH, SATB1,
ALOX12B, SMIM10L2A, SLC13A4, MLLT6, TSEN34, CAMK1D, CBX7, LRRN3, GALT, GPR160, RORC, PRICKLE4, BDH2, ENDOV, IL11RA, AP1G2, CLK1, GYG2P1, SEC31B, CXCL12, FOXN3, HPS4, CAPS, INO80E, MEGF8,
NRBP2, AGO4, PARP6, ABCA6, SIX5, LENG8, MAP2K7, AMT, ZNF358, RASSF10, FN3K, ZNF211, HDAC5, ZNF548, PCSK4, PCMTD2, IL37, GIGYF1, PBXIP1, GFRA1, NSUN7, SLC26A11, GABARAPL1, LMNTD2, ZNF224,
ABCA8, RNF44, BTG3, DBP, RXRB, ECHDC2, TMEM231, WDR59, HDAC10, HPCA, CACNA2D2, DCAF8, FOXO4, PDGFD, BBS2, PRKX, NBPF11, TSC1, KRT40, GRAMD1A, LRIT2, RAB40B, ENGASE, EIF3L, MT1F,
COQ8A, TMCO6, MT1M, NPEPL1, CDHR1, MOAP1, TMEM198B, P4HTM, KLHL24, VAMP2, KIF12, TSPOAP1, THRB, NMNAT3, PPP1R3E, DHRS12, AHSA2P, FGGY, CGNL1, N4BP2L1, DGLUCY, NATD1, ZNF204P, MKNK2, ZSCAN18,
CALCOCO1, ADAMTS13, ZDHHC1, MYLIP, MACROD1, HEXD, GPR146, PCSK2, PIGL, CTSG, AKAP8L, ZNF717, SAXO4, BEX2, PTCH2, MAU2, PPOX, GXYLT2, CRTC1, AXIN2, SCNN1D, PBLD, FBXL20, EPOR, MXD4,
TXNIP, ZNF875, ZNF316, FAM229A, CCDC183, AFMID, MZF1, DPH1, ADAMTSL1, ATPAF1, LYRM9, RUSF1, APBB3, TTC17, ZNF226, ZNF740, AC138969.4, MIB2, TEF, VSIG10, DCST2, USP21, DOC2A, CRB2, ZNF703,
KLHDC3, LMBR1L, ZNF497, IDUA, SLC27A1, CEP95, NR6A1, ZNF767P, CHD2, ZNF577, SLC5A7, SHC2, PLCH2, INO80B-WBP1, LRRC17, CACNA1F, ADHFE1, GAS6, PAN3, CUL9, MB, TLE2, RERE, ZNF559, CCDC146,
PCED1A, PKDCC, FAM193B, VEGFB, SRCIN1, FCSK, PER3, CFAP65, HSD11B1L, ZNF517, RGL2, GTF2IRD2B, DACT2, ATG4B, PGAP2, CDIPT, PHKA2, VPS11, ZNF76, CROCC, DUSP26, ANKZF1, SLC5A12, FBXL16, LDB1

Study: GSE83245
